# Genes Up-Regulated In The Astrocytes Of zQ175 KI Mice Vs WT At 6 Month Old GSE124846

Organism: Homo sapiens
Source: Enrichr library HDSigDB Human 2021
Set type: gene signatures collected for Huntington's disease research
Resource: https://www.hdinhd.org/

Genes (194):
RPPH1 ABCA8 ASL SFMBT2 DBI SELENOO VWA5A BTK CBX8 GPAM PCDHGA2 GPX8 SMOC1 SP110 ITGAL PCYT1B FAAH MARCKSL1 CLEC4E POLR2A CRTC3 CCDC141 C3AR1 SNHG6 ZNF136
CD84 GZMA DKK3 MS4A6A MSH6 SPON1 MFNG RMDN2 ISLR2 SLC45A3 KLHL14 IRF3 CHDH KCNG1 PHLDB2 DSP RNPEP CCAR1 ILDR2 YIPF2 CAPN3 PTP4A3 ADAMTS6 KNDC1 ADORA3
OVGP1 NKG7 VWA5B2 TBCCD1 CYP4F2 NOP56 GPR101 HHEX NPTXR MSI2 SUSD3 LPCAT2 DCDC2 HGF TIPE2 SEC23IP H2BC5 CA8 PCSK4 PCDH10 CNR2 SELL CDH10 STX17 RASAL3
PCDHB8 ALDH1A2 PSAT1 MVB12A PLA2G4A MS4A6E S100A1 TIMP3 ENPP1 SLC13A4 WNT10B SUV39H1 ABI3 TAGAP BCL2A1 CACHD1 FZD5 ANKRD23 HDAC1 SLC1A4 TMEM119 PON2 SLF2 MAP3K21 THEMIS2
CYP4F11 SMC2 SPHKAP DSG1 EXO5 GNA15 GREB1L MAP3K7 GPR84 LRRN3 HEATR3 TMC3 RFX5 ZNF333 PIK3CG FTL PCDHB13 CLK1 CSF1R SOX11 NCAPG IL17RB OAT HIP1R THBS2
INHA MILR1 SLC7A7 CCL15 H2AC8 ACAD11 CYSLTR1 PCDHA11 DOCK2 MAP4K4 SREBF1 BRINP3 RSRP1 RRBP1 CPED1 ENKUR HTR2C GGACT N4BP2 PCDH20 TET1 COL13A1 PCDHB11 CCL23 CYP4F3
HHIPL1 MT-ATP8 CYP4F12 GPR183 LACTB2 CENATAC ONECUT1 TNNT2 PLAGL1 NUP93 CD37 GALNT16 CCR5 AHI1 MRI1 PTPN1 PCDHB12 DPP4 IQCE NCBP3 H2BC13 BMP7 RBP1 DRC1 NIPBL
TRPM7 TCERG1 ACACA LAMC2 SLC13A3 CBX4 SLC25A18 CDK13 CTSW H2AC4 POLR1A TNFRSF9 ABHD1 WT1 RBBP8 PEA15 KPNA2 PIGT VILL

Study: GSE124846
